# CA-48-SW47_0.1uM (part 1 of 2)

Organism: Homo sapiens
Source: Harmonizome dataset NIBR DRUG-seq U2OS MoA Box Gene Expression Profiles
Set type: drug perturbation
Association: gene-drug perturbation associations by differential expression of gene following drug perturbation
Measurement: gene expression by RNA-seq

Dose=0.1uM, Histamine H3 Receptor Inverse Agonists;Histamine H3 Receptor Antagonists targeting HRH3 (Novartis, 5450)

Increased expression (73):
PPDPF, DHX37, GFPT1, DDX41, PHF24, IGFBP1, MIIP, YWHAZ, CXCL8, VPS35L, TSSC4, KMT2B, TBC1D22A, PELP1, CCDC91, TPTEP2-CSNK1E, ORAI1, EHD1, BCL2L1, TP53I13, SMG7, SHARPIN, CSDC2, RPUSD1, LRRC20,
ARMCX5-GPRASP2, GPAT2, CIC, AMPD2, AVPI1, POLDIP3, GKN1, VAT1L, STK11, VGF, EIF4G3, KANK3, SLCO4A1, VPS37C, PCM1, PLD2, APOC1, ZNF503, TRIM14, JOSD2, NUDCD3, RPL32, PYGB, PARP2, UNK,
CSRNP1, NOP58, GLI1, DNTTIP1, ZMYND19, CENPA, ATP6V1F, PHYKPL, PCSK1N, PIMREG, TFE3, SRRM2, IP6K1, PRKCSH, RBM6, DCD, CHST12, IL11, PI4KA, CEP85, NSMF, MOB1A, CDAN1

Decreased expression (3698):
COX4I1, DCTN2, YBX1, ANAPC16, UQCRH, COX14, TPM1, NNMT, MRPL51, ECI1, NME1, DCTPP1, NDUFA2, RTCB, RBP1, SLC25A37, LSM4, CSDE1, EFHD2, BTN3A3, YWHAQ, NDUFC2, ZNF749, MRPS11, MCM3,
RBM3, ERH, POLR3K, RNASEH2C, ITGAE, TRIM28, MED10, RPL36AL, MRPL30, COPS6, SNF8, HNRNPM, TOMM22, PSMG2, COX5A, HNRNPA2B1, MGST3, TMEM219, TSEN34, RRP36, TIMCC, CARHSP1, PXMP2, VCP, SERBP1,
PPIA, ARPC4-TTLL3, ERG28, METRNL, NAP1L4, SURF4, PNKD, GINS2, TMEM256, MYL12A, RNF7, TAF11, PAGE2B, SIVA1, GADD45B, GRHPR, PFDN2, TMEM106C, CSNK1D, MRPS21, IL18, TUBB2B, HNRNPF, POLDIP2, FAM168B,
CCT2, ATP6AP1, COMMD1, CPA4, TPX2, FASTKD4, CCNB1, UBE2E3, CCNB2, DCBLD2, MAGEA1, MICOS10, YDJC, YWHAB, SAC3D1, PEF1, KRT80, CARD19, SNRPN, MSRB1, IFITM3, POLR2D, PSMD4, SLC25A6, XPO1,
GTF3A, MAGEA4, TEDC2, CBX3, ATRAID, UBE2N, EIF3H, TUSC2, KPNA2, SELENOK, SUPT4H1, HADHA, TWF2, GSTZ1, FEN1, VMA21, RPL22, MRPL49, MRPL43, PDIA6, UFM1, CYTH3, POLE4, APMAP, SAP30BP,
RAB5C, MRPL40, PMM1, BUB3, ATP5IF1, ID1, AKIRIN1, PRDX2, NXT1, MCRIP1, CCN2, NLRP2B, GTF2A2, PDLIM1, ARF3, OBSL1, CLTA, LRPAP1, CKB, DUSP3, SFT2D1, RRM2, YWHAE, UBE2J2, PABPC4,
CD99, MRPS25, UROD, DDX3X, SEPHS1, NANS, GSTM4, HAPLN1, SVIP, AIMP2, TNIP2, ALKBH7, DPP3, GNA12, SAR1A, ARLN, ZNHIT3, SEC61B, GLO1, POLR2H, MPG, CSRP1, GTF3C5, MCL1, NDUFA12,
TIMM23, IMP4, COL1A1, PTPRF, CDCA8, YWHAH, SAE1, SFPQ, MRPS26, RHOT2, NDUFB9, CHLSN, MORF4L1, CHURC1-FNTB, DYNLRB1, MRPS5, FKBP3, C22orf39, NCBP2AS2, RPL36A-HNRNPH2, MIMS2, PIH1D1, CKS1B, SMAD3, PPP1R7,
HNRNPU, C11orf24, ADAR, EEF1B2, SERPINB6, OAZ2, GAMT, CPSF4, EIF2AK1, EIF4E2, SMIM29, NAT14, C8orf82, FUNDC2, SLC2A1, QSOX1, RNF5, TSTD1, LSM7, OSER1, DDB1, VEGFB, CCNQ, DMKN, MRPS17,
METTL17, FOXD1, SMIM10L1, RAB7A, STX10, LSM1, GRB2, TSPAN4, HMOX2, DNLZ, NSMCE1, PSMA1, APEH, RER1, KIF4A, ATN1, CYBC1, MELK, HNRNPA1, LOXL1, HINT2, POLA2, ARFGAP1, CTSL, RNF114,
TKT, MRPS23, GPATCH4, GDE1, KNSTRN, MRPL48, PPP1R18, CLPTM1L, NUBP2, RBM42, CYB5A, B4GALT2, CPSF1, CALU, MRPS14, PTPN18, EMC9, ING5, CNDP2, ALDH9A1, ELOVL1, TPST2, C8orf33, CAPZB, GSTK1,
AAMP, TMEM98, NUCKS1, RPS9, NTHL1, RPL21, PDLIM2, ATP5F1E, PEPD, P3H4, TRIOBP, CHCHD2, TOM1, MFSD2B, LAMTOR4, BANF1, ZNF511, RIC8A, RPL4, KHDRBS1, ATP5ME, RHOBTB3, TIMM10, PRCC, MICALL1,
MSRB2, WDR46, BCAR1, ATP6V0D1, PKMYT1, NTPCR, RNASEH2A, EMC4, SND1, LIMK2, CDK2AP1, AK2, MCM5, FXYD5, RAB15, ISOC2, CMSS1, EID1, UBE2F, CRIP2, TRIM44, CRELD2, BEX3, HACD3, SDC1,
FAM174C, NENF, ADIPOR2, CISD1, PACSIN2, DDX24, PRMT2, MXD3, TMEM208, CKS2, ACO1, NASP, FLAD1, DCAF7, WASHC5, GHITM, MAP1LC3B, CTSC, FHOD1, VDAC1, SIRT7, SNRPD3, RNASE1, KIF22, MPZL1,
NDUFB11, APLP1, PCOLCE, PSMD7, LEPROTL1, PHB2, ARPP19, DAXX, POP5, COMTD1, GRK6, TXNRD1, BID, POLR2C, MRPS15, RAD51C, RPL39L, BIN1, XAGE1A, ACBD6, DCUN1D5, PLAUR, MT1X, PITPNB, RPS4X,
TXN2, CZIB, STARD3NL, RETREG2, COX5B, VKORC1, EHD4, ORMDL2, ZNF598, HP1BP3, CUL4A, CNN2, UBL5, UQCRQ, POLE, C19orf81, TRA2B, ASAH1, KDELR2, SSR1, EIF3F, MZT2A, PRDX4, PLEKHG3, CUEDC1,
PLP2, CXCL14, NUDT1, ITGB1BP1, CD63, MIEN1, TPD52L2, MAP4, GLIPR2, SUB1, NCKIPSD, LRIG1, DHRS2, COQ4, POLD1, UBE2V1, TRMT2A, REX1BD, GIPC1, DDX19A, AAGAB, WDR82, RNASE3, ADSL, C9orf78,
FARSA, CDC6, TACO1, HNRNPH1, ACOD1, PUF60, ICMT, RPS3, RBCK1, AMIGO2, LINC02762, SNAP47, ELP6, DHRS4, IGBP1, PIF1, LAGE3, TMEM97, CINP, MRPL11, RPL34, GAS6, AURKAIP1, MRPS18A, BEX2,
SEM1, TSPAN5, HIRIP3, RPLP0, DYRK4, EXOSC4, HRAS, HJURP, BAIAP2L1, XRN2, MID1IP1, PPP1R16A, MSANTD3, RSL1D1, USP39, BCKDK, MCM7, POC1A, NDUFV3, COX17, ISG15, MAGED4B, MTHFD2L, RPS8, APH1A,
POFUT1, ZFAND2B, MRPL18, UQCC2, AHCYL1, NDUFS6, RPS10, METTL22, MAST4, KCNMA1, HNRNPA0, MSMO1, RNF216, ATP5F1C, SLC2A4RG, SCO2, WASF2, ELOC, ATG4B, ECI2, THOC5, IP6K2, DUS1L, RBM4, MAX,
SS18L2, JPT1, CDK16, CUEDC2, BCAT2, POLR1B, ANXA1, RAD9A, PCBP1, HUWE1, HDAC3, FST, NXN, BRD2, ARL6IP1, CCDC51, IGFBP6, ATP6V0C, PAGE2, PSMA4, RHOB, CCDC24, PCNA, KAT8, AHNAK,
RASSF7, NUTF2, ATP6V0E1, MAPK1, USP14, SDHB, CS, RPS10-NUDT3, SLBP, DHX38, NUDT8, RNPEP, IPO9, C14orf119, PNPO, STX4, RPS27A, NXF1, ACTR1B, AP2A1, CCDC12, PTGES3, TOR1AIP2, MDH1, TMEM120A,
PPP2CB, SLC7A5, BMP4, GPS2, DDX56, PFKL, CCM2, SKA2, MCAM, PTRHD1, EIF5, GALK1, PAF1, MTMR14, PXDN, RXRB, SRSF10, POLR3D, TRIM16, TFRC, TXNL4A, RTN4, GPN1, CDK5RAP1, SNRPC,
ANP32A, SIPA1, HTRA2, ACD, UNC45A, EVA1A, LRR1, NFYC, RPS26, TPI1, HACL2, SPAG5, RPL27A, TBCC, GPX1, TUFT1, DMAP1, CSTF1, MRM2, CYREN, CLMB, FAM162A, YME1L1, PYURF, FADS2,
MARVELD1, SRSF1, SAP130, CYB5B, RMND5B, ACOT1, TFIP11, ATP5MF, CIAO2A, SMTN, MFGE8, DTD1, ARMC6, SPSB2, TSPAN31, ALDH7A1, B3GAT3, MAP1B, C6orf89, PABPC1, MRAS, HDDC2, PIKFYVE, URM1, TUSC3,
MMAB, UCK1, DSTN, ASB6, ZFAND3, PRKDC, EXOSC2, S100A9, SRFBP1, BIRC5, TIMMDC1, ALKBH5, GDI2, RPL12, SPATS2L, COX7B, ATP5MC1, TMEM54, KCTD20, SF3B5, ATG12, THOP1, EXTL3, E2F4, NADK,
CDK6, NSA2, DYNC1H1, LRP10, HBP1, SCYL1, SCRN2, PTP4A2, PARP1, LRWD1, ACTN4, ACAA2, LAS1L, MRPL21, PPP1R11, CTSA, PDZD11, ZBED11, RCOR3, NDUFAB1, UCP2, SLC12A7, GLB1, RFC2, SREBF1,
LBHD1, PSMA2, DEK, CRTC3, LMBR1, RPL18, RBM39, PFN1, SYNPO, MLST8, TTLL12, HERPUD1, ISCU, SENP3, UBE2M, PAFAH1B2, MRPL15, RPL27, NDUFC1, INTS4, MRPS10, DALRD3, PSMA3, TRMT112, TEX264,
RABIF, ERCC1, TMEM203, CRABP2, STX16, ZFYVE26, TP53I11, DDX1, CFAP20, PPIL1, EZHIP, GRSF1, FAM114A1, E2F1, GTPBP6, CDC42EP3, SNX1, PRR14, RSL24D1, CENPM, COMMD3, RPS17, PIP4P1, ARC, ADGRE5,
SEC14L1, DYNC1LI1, IMPDH1, ZNF395, UROS, CISD2, CDK5RAP3, NDUFS4, TECR, MAP4K4, LRRC42, POLR1E, CBX1, JOSD1, CDIP1, GUCD1, ELOB, COX20, PSME2, INTS5, FAH, PDCD7, ISCA2, F2R, CNOT9,
C12orf75, LRRC14, AIG1, MICU1, SDSL, DDX49, MCCC2, ARHGEF40, TMEM222, NCS1, CNBP, EIF3L, HEXIM1, HEBP1, FKBP1C, FES, SMARCA4, PLK1, DNAJB12, TRIP10, KLHDC3, SGCB, STMN1, RAB31, RPS12,
RBM5, APEX2, DHRS11, EIF2S3, FBLN1, JMJD6, GJD3, HNRNPAB, UNC119, PARD6G, TTC1, DBN1, SNAP29, SUMO2, NOMO2, TRIP13, RPL9, MAZ, RELA, OAZ1, PHF23, MUL1, EIF2S2, UFC1, DNAJC5,
GET3, ANKRD54, MOV10, MTCH1, CKAP5, WDR33, PIGW, RCE1, PSMB8, ZCCHC3, NOP16, PDCD2, OPTN, ARPIN-AP3S2, FANCA, GIT1, OCIAD1, HNRNPR, COPS9, JADE1, NBEAL1, CTDSPL, PTRH2, LRRC75A, CCNI,
NUDT15, DGKD, SELENOO, OSGEP, DHX15, HDAC7, SLIRP, DPYSL3, MAN1B1, MRPS9, COPS7A, NAA60, SLC35B1, BAG1, NDUFB1, IL10RB, YRDC, SELENON, IFNGR2, NME6, RUNX1, AKR1B1, ARIH2, TSPO, ANKRD40,
MED19, CFH, EIF4A2, CLPTM1, ENTR1, IDH2, ARL16, AKIP1, SNX12, NMT2, CBFB, CTXN1, NECAP2, NCOR1, P3H1, BRD3OS, ERAL1, MAEA, CORO1B, GTPBP3, TRAPPC4, DAZAP2, SMAGP, C1orf216, AAK1,
CCNG1, PSMD14, ARL8A, SUPT6H, GEMIN6, NDFIP1, RPS3A, BOD1, CCDC85B, ANAPC11, CTBP1, ALG3, EIF2AK4, FPGS, TMEM134, CEBPG, SLC25A10, HAUS8, CSAG3, PJA1, DHCR24, SMARCD1, UBXN6, RECQL4, TMEM248,
FANCI, CHID1, POLE3, RPS6, PDK2, MAP2K3, PSMG4, PRPF4, CUX1, LLPH, IDH3G, FBXO9, PTPRN, CLSTN1, NEIL2, HPCAL1, XBP1, MXRA7, MED22, AATF, CSTB, PGK1, CCDC80, TBC1D9B, RPS27,
BLCAP, BCL7B, PPP2R2D, IFT20, CLTC, RBM15B, UBE2T, CBY1, CENPB, GGCX, CYTH2, CMAS, PRMT5, SDF2, ACTR2, MBTPS1, MMACHC, NDST1, VGLL4, BRD7, UQCRC2, HTATIP2, ZNF32, RAB34, CYSTM1,
C12orf57, SHMT2, MKNK2, CENPH, TCP1, SPATA33, IFT52, NSMCE2, RNF220, TLNRD1, EMC1, DMAC2L, PDIA4, POLR1A, NCK2, DLGAP5, FKBP9, S100A13, RPL36, EMP3, KCNN4, EEF1AKMT4, PDIA3, HSP90B1, EIF5AL1,
HAUS4, MRPL41, YIPF3, EXOSC5, NAGK, RAD23B, VAC14, MKS1, PA2G4, PWWP3A, DEXI, LYPLA2, NDUFS8, COLGALT1, KIF5B, MRPS27, DPEP3, PSMD11, MYO9B, COA8, DYNLL1, TMEM11, DHX9, AP3D1, CHMP6,
HSPA5, TPGS1, RNPS1, JMJD8, BAZ2A, MVD, TYMS, MRTO4, CELF1, PLEKHO1, PHLDB1, NEFL, RAPGEF1, MED24, CENPW, EXO5, TGFBI, GM2A, FOSL2, UBTD1, TRABD, CLUH, HSP90AB1, MAP1S, SYNGR3,
DOK7, MICAL2, NDUFA13, OGG1, MESD, ENSA, MANEAL, WBP11, APBB1, IGFBP7, EVL, CIZ1, RAN, CHAMP1, METTL5, MMS19, TMSB4X, KATNB1, VPS33A, RPS5, COX7A2L, RNF26, SAV1, INTS14, FAM219B,
HERC2, COA6, FXYD6-FXYD2, TRIO, COPS8, SLX1B, TMCO1, BMP1, PARD3, COPA, MKI67, R3HCC1, NME1-NME2, CBR1, ZNF428, NCOR2, OXA1L, AKT2, ZNF410, DAD1, PLCD3, AHNAK2, MRC2, VPS72, MED29,
NONO, CCDC85C, MRPL52, KANK2, ANKLE2, ALDH3B1, SLC39A3, HLA-E, AEBP1, PLPP4, ARL4C, LSM14A, RPS6KA1, AKR7A2, LGALS1, PCLAF, IPO5, TOLLIP, RAB11FIP1, DTYMK, LPIN1, DHX40, FAU, HGS, SGTA,
TMEM167B, MICALL2, MOGAT1, RBMX, CARD10, CHERP, GNB2, SUN1, EIF2AK2, TUBA1C, KIF18B, HSD17B10, MSL1, FAM229B, KCTD9, BAZ1B, MFF, CTDSP1, GLYCTK, MRPL14, RCC1L, ABCD4, GPAT4, SMIM13, BCKDHA,
CERS2, HSP90AA1, DUS2, SMCO4, LIMS1, UBE2D2, HSPA8, CCNF, NDUFA11, JPT2, TMEM126B, SCRN1, SNU13, S100A2, DHRS4L2, TBC1D25, WTAP, TMEM126A, ARPC1B, RPS13, DNPEP, KRTAP2-3, PRKRIP1, NEDD4L, RPSA,
GALNT2, RNASE12, CARM1, SNTA1, UPF3A, PFN2, PYM1, EIF4G1, MGME1, POLD4, B2M, SEC22C, SLC10A3, ADNP2, MTFR1L, NAPG, NSDHL, TAF13, TACR1, SAFB2, MRPS6, NUPR1, WWOX, FJX1, IL32,
RPL15, ORAI2, ENO2, PPM1F, EIF3M, GPT2, PRPSAP1, SYCE1L, BAIAP2, NOB1, MYDGF, ATPAF1, MYL12B, STX5, LMNB2, SOD1, MRPL45, ASMTL, GTF3C2, PPT1, TRIM47, MED15, GMPPA, CAPRIN1, SNX3,
GPANK1, EXOSC7, CDKN2C, ETHE1, PNPLA6, HADHB, NOL9, ATPAF2, DIPK1B, QDPR, AK1, CALD1, YY1, MLXIPL, RPL29, ENTPD6, ISG20L2, SERPING1, HSPA9, RNF145, DOK1, NUDT4, IMPA2, PLEKHM2, AKT1,
APOLD1, STUB1, FDX2, UBE2Q1, COX6B1, NLE1, ZNF302, ACYP2, MORF4L2, SHC1, TUBB4B, CCDC50, SH3GL1, C1orf122, ACKR3, GNS, RAB43, FNTA, TIMP2, PRPF40A, S100A4, ARHGAP1, RBM12, TSPAN3, RNF40,
TPT1, RBMS1, CENPO, ABI2, CBX4, RPL19, TMEM101, TMEM230, C19orf25, TMEM14A, MAT2A, SNUPN, PTCD3, PLK2, PSMG3, ZFYVE19, LARP1, AUNIP, VSTM1, KIF3B, KLC4, SRRM5, PSEN1, ORC6, UQCR10,
DGCR8, TCEAL4, PTK7, UQCC3, HINT3, LMCD1, C15orf40, CALM2, PGAM5, DUSP14, HSPA14, CENPX, VRK3, ABCF2, SEPTIN11, CISD3, SLC20A1, BCL10, SREBF2, ATP5MC3, DRC4, GNB1L, ZNF316, RSAD1, TMEM123,
SLC35D2, BTF3L4, WSB2, C19orf53, COL16A1, PRKRA, RNF4, PEX39, CNFN, S100A6, THUMPD3, DNAJC1, NAA38, SAMD4A, WWC1, EIF3C, LTBR, FOXM1, RNF10, SNRPB2, DHX33, UQCRFS1, TFDP1, G3BP1, PSMC5,
POLRMT, DUSP7, CCAR2, UBB, SACK1H, INTS9, ARHGEF39, GORASP2, MRPL57, SFSWAP, DPH2, FAM111A, CENPV, CMC1, COPS3, ERCC3, SOX12, XRCC1, PARVB, VPS16, STAMBP, PTPMT1, INF2, OTUD5, GAR1,
EDC4, DELE1, ATMIN, UGP2, MROH1, SLC39A14, PRKAG1, AP3M1, PNN, PAPSS1, GFER, RRP12, FCGRT, BLOC1S6, NUCB1, MTPN, FRMD5, MYL2, ARHGEF19, RBMS2, SOX9, CCHCR1, DEPP1, KDELR3, TMEM50A,
GATC, TCOF1, FAAP100, TOMM7, SEPTIN8, PITHD1, RRP9, ATP6V1H, UBIAD1, CCDC102A, RBBP7, SNAPIN, SAT2, MCFD2, CFL2, MCTS1, ITCH, SH3KBP1, COX15, TAGLN, TRRAP, SLC25A26, PRPSAP2, PCBP2, LUC7L3,
TRAIP, MAP1LC3B2, CHD3, LAMTOR5, ATIC, HNRNPA3, GCN1, FBH1, COX19, EIF2B3, DRG2, FBXW2, CCDC22, SPATC1L, ITM2B, CCDC97, RFTN1, GMPR2, UACA, DEGS1, NCLN, SPOUT1, PTGES3L-AARSD1, PITPNA, RASA4B,
TESK1, RPS16, STX3, PPID, TOR1A, KLHDC2, SNRNP27, RTN3, TSC22D4, CD70, DXO, DBI, CNOT11, DLGAP4, ATP1A4, KCNH8, IGF1R, ACTR3, CKAP2L, B9D1, NOL11, B4GALT1, IMMT, SRSF9, MRPL23,
ETV4, CREB5, PNMA6A, C19orf33, SNW1, CDCA2, PNMA1, URGCP-MRPS24, ELP3, EGLN2, SERF2, GSK3B, HDHD5, VPS45, RPL23, SIRT2, LACTB, MMP2, CMTM7, ACYP1, GPX4, EGFL7, RNF167, RAB3GAP1, GNPDA1,
WRNIP1, UQCC1, ENC1, PPP1R26, SOAT2, CIB2, SSBP4, RAB27A, PYGO2, NTAN1, DOCK6, RNF115, HDGFL3, TMEM127, LDLRAP1, NAGA, SVBP, SYF2, CHD1L, LETMD1, UBC, SLPI, CYB561A3, YEATS2, PSPC1,
SON, ARID5A, ARFGAP3, XPNPEP1, USP7, WDR74, LEPROT, GGA3, ABLIM1, EIF2B1, DSE, GTF3C1, ZDHHC16, MTCH2, CSTF3, SMYD2, TIMM9, TTYH3, NAA40, RRP1B, TLN2, C1orf50, MIEF2, SCAP, NAPRT,
ZFP36L2, ATG3, VIM, CEP89, EMP2, CASP3, FANCG, NADSYN1, SCCPDH, TUBB, AXIN1, PPP6R2, UBE2V2, JUN, SCAMP2, EXT2, SUN2, MBOAT2, MCM4, PIP5K1A, TEX10, CCDC9B, RTF1, VARS2, POLD2,
GOLGA7, ANKRD13D, POM121, TMEM45A, ERC2, ZNF219, CETN2, TMEM167A, CDK10, HAGH, TIPE1, ORMDL3, RBM28, GTF3C4, VPS28, RPS7, CDKN2D, ETFA, NIPSNAP1, RAB32, AP2B1, ETF1, NPC2, LIN7C, SYNJ2,
CLK3, TTF2, PPP1R9B, SYDE1, RCCD1, AP5Z1, RPS21, EPB41L2, FAF2, ERI3, JPH3, NDUFV1, ACLY, WDR73, MAVS, NCOA3, THEM6, DERPC, BORCS5, TGOLN2, LGALS3, TBL3, RABGGTA, EEF1D, WBP2,
CRKL, UBE2S, SLC19A1, SDC2, LRRC41, MRPL53, CTDSP2, ZNF185, ZNF451, PLIN4, PRNP, DIDO1, AP3S1, ALG1, IFITM2, FANCD2, RAB10, RNF126, ACTL6A, PHACTR4, MECR, VDAC2, RPS15, MYEOV, RHOC,
EEF1A1, HRNR, HPS1, PSMD3, PAFAH1B1, DNM1L, CRK, KLC1, EIF3I, ZFAND5, RMDN3, NADK2, POLR2J3, HDGF, DLC1, LAMP2, PPP5C, S100A11, OTULIN, CXXC1, VAMP5, PEX19, HMCES, MAGED2, HMG20B,
MSI2, LSM2, SLC2A8, HMGN3, BORCS8, EIF4EBP1, MIA3, SDHAF1, SUGP2, ALDH16A1, ZNRF1, SACK1D, POGK, RRAD, RABEPK, PAPOLA, PSMA7, PCGF1, SPAG7, TRO, CWC15, STK11IP, REEP5, PRIM2, ATRX,
RPL7, POMZP3, TTC31, CCT4, SORT1, ZNF579, VAMP8, MTFP1, WBP1L, ERGIC1, TRIM58, UHMK1, KRT8, STAT2, ACSS2, HDAC2, LOC102724023, FDXR, TNFRSF10B, NAA50, CMTM8, CYB561, RAB5IF, REXO2, WBP1,
LSM6, UBALD2, WRAP73, COQ9, ZCRB1, MRPL47, SRSF4, POLGARF, RGS19, P4HTM, ABT1, TXNL4B, MRFAP1, SERTAD4, CARS2, SRF, CHAC1, SLC12A5, NR2C2AP, USP21, RPL3, HIF1A, DPP9, SOX4, MTHFD2,
FAM3A, MRPS33, HSPA1A, G3BP2, WWC3, TMEM69, TMEM177, PUS1, SPATA2, MISP, PCYT2, EPHB2, TOR1B, TSC22D1, BNIP3, S100A10, C6orf136, AIMP1, PIAS1, CDS2, VMA22, KCTD14, COX7A2, DLGAP3, KCTD15,
COQ6, MDP1, MAP2K1, PIGH, LPCAT1, GNB5, ATAD3B, SRSF8, SNAPC1, QSOX2, TMEM37, ZBTB25, SLC35E2B, TOE1, RP9, KTN1, TPRA1, PRC1, MAPK7, GMPPB, DNM2, RPL23A, NECAB3, TXLNA, TRIM5,
RANBP1, PRDX5, REEP4, CLSPN, GABARAP, EIF4B, RPL5, EMC3, CDK2, VTA1, PLA2G15, DUSP28, TGFB1, GGA2, NOTCH2NLC, WASHC2A, DPYSL4, ZMAT5, PRKAB1, XPC, NDUFS3, CYFIP2, PDHB, PRMT2IP, PELO,
CRMP1, XRCC6, ARL8B, SEH1L, ANTXR1, PPOX, YPEL5, MSH6, KREMEN2, IPO13, RPS11, TUBGCP3, RPL35, DAGLB, PDS5A, SNRPE, UBAC2, PTPN14, DKC1, RPL38, COX6A1, NDUFS1, GNPAT, PSMB5, COMMD7

Link: https://pubchem.ncbi.nlm.nih.gov/compound/5450
